Set: BF-18-MJ41_10uM
Species: Homo sapiens
Database: Harmonizome dataset NIBR DRUG-seq U2OS MoA Box Gene Expression Profiles
Description: Dose=10uM, 2-[(6-Methylpyridin-2-Yl)carbamoyl]-5-(Trifluoromethyl)benzoic Acid, sortilin inhibitor (SORT1) targeting SORT1 (Novartis, 72706115)
Link: https://pubchem.ncbi.nlm.nih.gov/compound/72706115
Set type: drug perturbation
Association: gene-drug perturbation associations by differential expression of gene following drug perturbation
Measurement: gene expression by RNA-seq

Increased expression (2):
- DHRS2 (dehydrogenase/reductase 2)
- PXDNL (peroxidasin like)

Decreased expression (2):
ASMTL, ITGA5
